Set: BRD-K13662825_dinaciclib_HCC515_24_h_0.04_um
Species: Homo sapiens
Database: Harmonizome dataset LINCS L1000 CMAP Signatures of Differentially Expressed Genes for Small Molecules
Set type: small molecule perturbation
Association: gene-small molecule associations by differential expression of gene following small molecule perturbation
Measurement: gene expression by L1000 assay

Increased expression (144):
1060P11.3, ACKR3, ADD3, ADGRF5, ADIPOQ, ALDH5A1, ALDOA, ALOX5, AMFR, APLP2, APOD, AQP1, ASPN, ATP6V0B, ATP6V1D, ATXN1, BACE2, C1QTNF3, CADM1, CCN2, CD200, CHI3L1, CITED2, CKB, CKLF,
CLU, CMTM6, COL1A1, COL6A1, COX17, COX7B, CPD, CRISP3, CTSD, CXCL10, CXCL12, CXCL9, CYBA, CYBB, CYP1B1, CYP4B1, DNPH1, DUSP1, ECHS1, ECM1, ECM2, EFNB2, EGR1, EIF4G3, EIF5A,
ELOB, ENO2, EPHX1, FBLN1, FGF13, FHL1, FMO2, FN1, FOLR1, FOS, FOSB, FRZB, G0S2, GALNT12, GASK1B, GATM, GDE1, GNS, GPC3, GPC4, GPNMB, GPX3, GRB14, GRIA2, GSN,
GSTO1, GSTP1, GUSBP3, HLA-DPA1, HLA-DQA1, HSPB8, ID1, IFI6, IFITM1, IRS1, ISG15, JUN, KCNMA1, LAMP2, LOX, MAN2B1, MAN2B2, MAP1B, MAP4K4, ME1, MEF2C, METRN, MFAP2, MFAP5, MMP9,
MPHOSPH8, MXI1, MXRA7, MYCN, NDUFA1, NQO2, NR3C1, NR4A2, NRP1, PIGT, PIK3R1, PLAAT4, PLVAP, PRDX2, PRKCB, REEP1, RHOBTB3, RNF130, RTN1, S100A4, SCARB2, SERINC5, SERPING1, SH3BGRL3, SLIT2,
SOCS2, SOX11, SSR3, STC1, SULF1, TCF4, TCTN1, THY1, TIMP3, TM7SF2, TMEM47, TMEM59, TMSB15A, TPP1, TSPAN7, TYROBP, UQCRQ, WSB1, ZMYM2

Decreased expression (104):
- ABCF3 (ATP binding cassette subfamily F member 3)
- ACBD3 (acyl-CoA binding domain containing 3)
- ACSL3 (acyl-CoA synthetase long chain family member 3)
- APOBEC3B (apolipoprotein B mRNA editing enzyme catalytic subunit 3B)
- ATMIN (ATM interactor)
- ATP1B1 (ATPase Na+/K+ transporting subunit beta 1)
- CACYBP (calcyclin binding protein)
- CANT1 (calcium activated nucleotidase 1)
- CCNA2 (cyclin A2)
- CCNB2 (cyclin B2)
- CDC20 (cell division cycle 20)
- CDC42EP4 (CDC42 effector protein 4)
- CEACAM7 (CEA cell adhesion molecule 7)
- CENPF (centromere protein F)
- CHORDC1 (cysteine and histidine rich domain containing 1)
- CLTC (clathrin heavy chain)
- CSNK1D (casein kinase 1 delta)
- CXCL14 (C-X-C motif chemokine ligand 14)
- DDIT4 (DNA damage inducible transcript 4)
- DLGAP5 (DLG associated protein 5)
- EFHD1 (EF-hand domain family member D1)
- EIF4A3 (eukaryotic translation initiation factor 4A3)
- ELF5 (E74 like ETS transcription factor 5)
- EZH2 (enhancer of zeste 2 polycomb repressive complex 2 subunit)
- FASN (fatty acid synthase)
- FBL (fibrillarin rRNA 2'-O-methyltransferase)
- FCGBP (Fc gamma binding protein)
- GABRP (gamma-aminobutyric acid type A receptor subunit pi)
- GLUL (glutamate-ammonia ligase)
- GPRC5A (G protein-coupled receptor class C group 5 member A)
- GUSBP11 (GUSB pseudogene 11)
- HEATR1 (HEAT repeat containing 1)
- HMGB2 (high mobility group box 2)
- HSPA8 (heat shock protein family A (Hsp70) member 8)
- IDH3B (isocitrate dehydrogenase (NAD(+)) 3 non-catalytic subunit beta)
- IGKC (immunoglobulin kappa constant)
- IGL (immunoglobulin lambda locus)
- ISG20 (interferon stimulated exonuclease gene 20)
- IVNS1ABP (influenza virus NS1A binding protein)
- JADE2 (jade family PHD finger 2)
- JCHAIN (joining chain of multimeric IgA and IgM)
- JMJD6 (jumonji domain containing 6, arginine demethylase and lysine hydroxylase)
- KIF13B (kinesin family member 13B)
- KPNA2 (karyopherin subunit alpha 2)
- KRT14 (keratin 14)
- KRT15 (keratin 15)
- KRT17 (keratin 17)
- KRT5 (keratin 5)
- KRT6B (keratin 6B)
- KRT7 (keratin 7)
- LRRC8D (leucine rich repeat containing 8 VRAC subunit D)
- LTF (lactotransferrin)
- MAFF (MAF bZIP transcription factor F)
- MAGEA3 (MAGE family member A3)
- MARCKS (myristoylated alanine rich protein kinase C substrate)
- MELK (maternal embryonic leucine zipper kinase)
- MKNK2 (MAPK interacting serine/threonine kinase 2)
- MTUS1 (microtubule associated scaffold protein 1)
- MYBPC1 (myosin binding protein C1)
- NFIB (nuclear factor I B)
- NMI (N-myc and STAT interactor)
- NOL11 (nucleolar protein 11)
- NUP50 (nucleoporin 50)
- NUP85 (nucleoporin 85)
- PACSIN3 (protein kinase C and casein kinase substrate in neurons 3)
- PBK (PDZ binding kinase)
- PCLAF (PCNA clamp associated factor)
- PCNA (proliferating cell nuclear antigen)
- PDE4B (phosphodiesterase 4B)
- PIP (prolactin induced protein)
- POLE2 (DNA polymerase epsilon 2, accessory subunit)
- POU2AF1 (POU class 2 homeobox associating factor 1)
- PSD3 (pleckstrin and Sec7 domain containing 3)
- PSMG1 (proteasome assembly chaperone 1)
- PTX3 (pentraxin 3)
- RAE1 (ribonucleic acid export 1)
- RASSF2 (Ras association domain family member 2)
- RGS2 (regulator of G protein signaling 2)
- RNPS1 (RNA binding protein with serine rich domain 1)
- RRP1B (ribosomal RNA processing 1B)
- S100A7 (S100 calcium binding protein A7)
- SCGB2A2 (secretoglobin family 2A member 2)
- SDC4 (syndecan 4)
- SERPINB2 (serpin family B member 2)
- SLC16A3 (solute carrier family 16 member 3)
- SLC38A2 (solute carrier family 38 member 2)
- SLC43A3 (solute carrier family 43 member 3)
- SNRPB (small nuclear ribonucleoprotein polypeptides B and B1)
- SUV39H1 (SUV39H1 histone lysine methyltransferase)
- SYNCRIP (synaptotagmin binding cytoplasmic RNA interacting protein)
- TBC1D4 (TBC1 domain family member 4)
- TIMM9 (translocase of inner mitochondrial membrane 9)
- TM4SF1 (transmembrane 4 L six family member 1)
- TOP2A (DNA topoisomerase II alpha)
- TPX2 (TPX2 microtubule nucleation factor)
- TRAPPC3 (trafficking protein particle complex subunit 3)
- TRIM2 (tripartite motif containing 2)
- TXLNA (taxilin alpha)
- U2AF1 (U2 small nuclear RNA auxiliary factor 1)
- UAP1 (UDP-N-acetylglucosamine pyrophosphorylase 1)
- UGT2B17 (UDP glucuronosyltransferase family 2 member B17)
- USP22 (ubiquitin specific peptidase 22)
- WDR45B (WD repeat domain 45B)
- XBP1 (X-box binding protein 1)
